SOX11 DEPLETION HUMAN GSE34763 CREEDSID GENE 353 DOWN
Homo sapiens, ChEA3 benchmark signatures

Content: genes that go down after a single transcription factor is knocked out, knocked down or overexpressed (GEO study)

Genes (204):
ACTG1, ADH5, AKR1B1, ANXA2P2, ARHGAP17, ATP5MC1, ATP6V1G1, BCAT1, BEX3, BTG1, CBX4, CCDC69, CD19, CD9, CHST2, CKS1B, CLECL1, CMSS1, CORO1A, COX5A, COX8A, CSNK2B, CYC1, DAZAP1, DCTPP1,
DGKD, EBF1, EBNA1BP2, EEF1B2, EEF1D, EEF2, EIF1, EIF3H, EIF4A3, EIF4EBP1, EMG1, EZH2, FABP5, FAIM, FAM107B, FAU, FBL, GAS5, GPR18, GTF3C6, H2AZ1, H2BC12, H3P6, HMGB1, HMGN2,
HNRNPA0, HNRNPA1L2, HNRNPUL1, ID3, IFI30, IGLL1, IKZF2, KHDRBS1, LAMTOR1, LINC01215, LSM7, MARCKSL1, MCM7, MCUB, MIF, MIR1244-3, MIR21, MLLT11, MRPL15, MRPL27, MRPL47, MT-CO2, MT-ND2, MT-ND3, MYBL2,
MYL12A, MZT2A, NACA4P, NAP1L1, NDUFB11, NDUFB9, NME1-NME2, NOP2, NOP53, NOP56, NOP58, NPIPB5, OCIAD2, PARK7, PAX5, PCNA, PDGFA, PDLIM1, PFN1, PHB2, PHF5A, PMAIP1, PNMA8A, POLR2G, POP7,
POU2AF1, PPIA, PRDX1, PRELID1, PRR13, PSMA1, PSMB1, PSMB9, PSME2, RACK1, RAD51AP1, RAN, RNPS1, RPA3, RPL11, RPL12, RPL13, RPL13A, RPL13AP6, RPL14, RPL17, RPL18AP3, RPL19, RPL21, RPL22L1,
RPL23, RPL23A, RPL27, RPL28, RPL29, RPL3, RPL30, RPL31, RPL32, RPL34, RPL35, RPL36A, RPL4, RPL6, RPL7A, RPL8, RPL9, RPLP0P6, RPS13, RPS14P3, RPS15, RPS17, RPS18, RPS19, RPS2,
RPS20, RPS23, RPS25, RPS27, RPS29, RPS3, RPS3A, RPS4X, RPS4Y1, RPS5, RPS6, RPS7, RPS8, RPS9, SEPTIN9, SF3A3, SLC7A5, SNHG1, SNHG15, SNHG19, SNHG6, SNHG8, SNORD104, SNRPB, SNRPB2,
SNRPC, SNRPF, SNRPG, SOX11, SRP14, SS18L2, SSR4, STMN1, TCL1B, TMSB10, TMSB15A, TMSB4X, TNFRSF17, TOMM5, TPI1, TRMT5, TUBA1A, TUBB2A, TUBB2B, UBA52, UBE2C, UQCR10, VOPP1, VPREB3, WDR82,
WIPI2, YWHAG, ZFAS1, ZNG1F
